Gene list: Ptip Maintain Leukemic Niches GSE118329 1
Species: Mus musculus
Database: Enrichr library RNAseq Automatic GEO Signatures Mouse
Study: GSE118329
Set type: genes differentially expressed between conditions of a GEO RNA-seq study

Up-regulated or higher (250):
2510009E07Rik, 2610008E11Rik, Abca1, Abca9, Abcb1b, Abcd2, Acacb, Adss1, Afap1, Agpat3, Aifm2, Aim2, Akap7, Aldh1l1, Aldh4a1, Alg8, Ank, Anks6, Ap1s3, Ap3m2, Aph1c, Aplnr, Arfgef3, Arhgap12, Arid1b,
Arrdc4, Atosa, B9d2, Bbx, BC028528, Bckdha, Bcl11a, Bex6, Bmyc, Caly, Casp6, Cbr3, Ccdc122, Ccdc40, Cd40, Cd79b, Cd99l2, Cdk9, Cep170b, Cers4, Cirbp, Cldn12, Cnksr3, Cntln, Copz2,
Cp, Cpq, CR936839.1, Ctnnd1, Ctsl, Ctso, Cyp27a1, Cyp4v3, Dok2, Dynlt1b, Echdc3, Eci2, Eno1, Entpd4, Ephx2, Erdr1x, Evl, Eya1, Fam149a, Fam234a, Fbxl20, Fbxo32, Fbxo44, Fhip2b, Fmn1,
Gabarapl1, Gabrd, Galnt11, Galnt12, Garin3, Gbp9, Galt, Gm12663, Gm13534, Gm14681, Gm15459, Gm15772, Gm16464, Gm28438, Gm3375, Gm4353, Gm5436, Gm5828, Gm5909, Gm6685, Gm6728, Gm7224, Gm9949, Gnpda2, Gpr18,
Gramd2b, Grap, Gstt3, Gvin-ps4, Gvin1, Gvin3, H2-Oa, Haghl, Herc3, Hspa12a, Dap, Icam1, Id1, Ifi47, Ifit2, Il16, Isoc1, Itm2c, Itpr2, Jakmip3, Jhy, Kank2, Kbtbd11, Kcnq3, Kif19a,
Klrb1f, Kynu, Lamc1, Layn, Lgals3bp, Lhpp, Lipa, Lrch1, Lrrc8b, Lzts2, Macroh2a2, Mansc1, Map4k3, Mcur1, Mef2c, Mfge8, Micall2, Mr1, Mrpl48, Mylip, Myo7a, Ncoa4-ps, Neo1, Nfkbie, Nhsl1,
Nipsnap2, Nlrp10, Nlrp1b, Nostrin, Nt5dc1, Nynrin, Oas1a, Osbpl5, Pbx1, Pcdhb16, Pcdhga3, Pcdhgb2, Pdlim2, Phf21a, Phf24, Pigv, Pink1, Pkib, Plekhm3, Pls3, Pold4, Pon3, Ppm1e, Ppp1r26, Ppp6r2,
Prcp, Prkacb, Prss22, Psrc1, Ptp4a3, Pttg1, Tns1, Rab17, Rbm3, Ripor2, Rnase2a, Rnase4, RP23-62O7.9, Rubcnl, Selenbp1, Serpinb9, Sft2d2, Sgip1, Sigirr, Siglece, Slc2a6, Slc35f6, Slc36a4, Slc49a3, Slc6a12,
Smim14, Xdh, Spata6, Spats2, Srgap3, Srxn1, Ssh3, Taf9b, Tas1r1, Tbrg1, Tcaf1, Tcf4, Tes, Tjp3, Tlcd2, Tmem141, Tmem273, Tmem71, Tmx4, Tnfrsf26, Tnfsf14, Traf3ip2, Trem2, Trim12a, Trim14,
Trim30d, Trim34a, Trim5, Trio, Trpm4, Tspan17, Tspan32, Ttc12, Ttc38, Tut4, Ugt1a6a, Ugt1a6b, Ugt1a8, Wdr11, Wdr6, Xkr6, Xpc, Zbtb4, Zc3h6, Zfand4, Zfp268, Zfp52, Zfp945, Zfp971, Zrsr2-ps1

Down-regulated or lower (250):
Pitpnm1, Plxnc1, Sowahc, Ptger2, Mmp28, Dusp5, Ednrb, Prkar2b, Ltb, Tmem119, Igkv6-23, Tubb6, Nrp1, Ap1s2, Penk, Pde3b, Angptl2, Tmem65, Rexo2, Il1rn, Prkcb, Fcna, Vav2, Mybl2, Eif3s6-ps2,
Isyna1, Aqp1, Fam20c, Htra2, Rem1, Myof, Rps4l, Ncoa4, Ctse, Cebpb, Elovl7, Acsl1, Ptger3, Itga6, Dapk2, Tfrc, Gpc1, Niban1, Fkbp5, Mtcl2, Ccdc92b, Ralgps2, Rtn4r, Dennd4a, Blvrb,
Plcb1, Ifit1bl2, Pak1, Pcdh18, Slfn1, Gm16867, Padi2, Aplp2, Ifngr1, Pnp, Cenpv, Acer3, Gm5960, Icosl, Gm10053, Cycs, Pde2a, Eno1b, Mrc1, Ell2, Dmxl2, Cdc42ep2, Kif1b, Gm13230, Abtb2, Pgcka1,
Sgms2, Igkv14-126, Dynlt5, Padi4, H2-DMa, Fignl1, Lilra6, Rnf144b, Cers6, Bmp2k, Basp1, Map3k9, Adgre4, Gm21451, Grb14, A530064D06RIK, Plekho1, Slfn3, Mtss1, B3gnt5, B4galt6, Epb41l3, Foxred2, Agpat4, Lgmn,
Rpl26, Plekha7, Matn2, Lrba, Adgre1, Gda, Ceacam1, Rnf150, Atg9a, Apcdd1, Rps13-ps1, Tspan33, Dgat2, Atp11a, Kctd12, Ifrd2, F10, Them6, Cd209d, Pycard, Paxip1, Sesn2, Lmna, Ly6k, Grap2,
Adgra2, Cdh1, Timp2, Exosc6, Cnn3, Tgfbr3, Lilrb4a, Vasp, Sh3bp1, Clec2d, Marcks, Lmo1, Gna12, Tbxas1, Fgl2, Hip1, Gm8226, Nrp2, Gsn, Fcgr2b, Stx3, Slpi, Ank1, Plin2, Runx3,
Itga1, Rhou, Ceacam10, Irak2, Inppl1, Gm18711, Flt3, Rasgrp4, Mrpl48-ps, Fam107b, Rbm38, Nyap1, Pkig, Mfhas1, Ms4a6d, Map3k15, Lrrk2, Dock5, Itgax, Pilrb2, Mxi1, Papss2, Gypa, Pdzk1ip1, Ncf4,
Rtn1, Pilra, GM13225, Tlr1, Hemgn, Samsn1, Cd9, Flnb, Slc16a3, Hsd11b1, Stard10, Bst1, Nrg1, Pid1, Nxpe4, Hdac4, Rhd, Kit, Epb41l4b, Gm10221, Rhag, Gm44503, Plaur, Lyst, Sorl1,
mt-Nd3, Adamts3, Srm, Daam1, Ahcyl2, C1qa, Fmnl2, Smox, 1700020L24Rik, Rpl3-ps1, Adam19, C1qb, Epha7, Ldhb, Mycl, Cd300ld, Stxbp6, C1qc, Cgnl1, Slc16a10, St3gal5, Dr1, Tnfrsf14, Upk1b, Cd14,
Fn1, Tmem178, Rps15a-ps8, App, Met, Zfp985, Sgk1, Adgrg5, Treml4, Spsb4, Itga8, Pilrb1, Axl, P2ry2, Gpx3, Slc4a1, Cdk5r1, Nlrp1a, Id2, Arhgap39, Ighv11-2, Ca2, Bdh2, Tbc1d9
